# 0179445-0000

Organism: Homo sapiens
Source: DSigDB
Evidence: expression signature from Connectivity Map microarrays

Down in MCF7 cells (911):
TNFRSF12A, DNAJC16, KDM2A, IRF2, ANKRD11, CSTF3, MLH3, FBXL14, TBC1D13, EFNB2, BLM, RSF1, SLC35A5, INTS7, ARMC8, KLHL26, PIGV, PPP1R13L, ANKS1A, CYREN, PMS2CL, RUNX1, TRAFD1, MGAT2, NUFIP1,
MLX, CYP27B1, JADE2, GPRC5B, ATP5MF-PTCD1, SEMA4C, TIAL1, FPGT, SPEN, POLD3, KIF14, S100PBP, VPS4B, CEP350, RWDD2A, WDR37, MYNN, RET, ITGB1BP1, ITPR2, RAP1GAP2, TUBGCP3, PCDHA7, SPAST, CDK19,
EPS15L1, ACSL3, PAIP1, CEBPA, BBS10, WDFY3, SDHAF1, CSRNP2, SGK1, DENND4C, SCYL3, PUM2, FBXO38, MTSS1, RAD50, AURKAP1, PHF21A, GART, SLC35H1, MKNK1, GAS2L1, PCDHA6, ZNF395, KRCC1, SP2,
IVNS1ABP, PTCD2, MAGEF1, FASTKD1, FBXO41, WBP1L, STRADA, ACTR3B, RPP25, RALGAPA1, CDKN1B, ADAT1, NAV2, ZNF142, SPATA2L, GPR19, PPP3CB, PCDHA11, EXOC2, FAM86B1, ATF2, UTP14C, MED1, TTC17, TRMT61B,
KMT2A, PNN, PSRC1, PLAGL1, TMEM185B, SRSF7, IFIT5, BRCA2, RRAS2, SYNM, MEN1, KDM5A, BRD3, SATB2, C7orf25, CDC25C, PER3, LRRC1, RABGAP1L, OXLD1, TECPR2, GIGYF2, SPHK1, TOGARAM1, SLC10A3,
C2CD2, SART3, RB1, ATAD2, BAZ2B, DIPK1A, CUL1, MFAP3L, PKD1P1, ADORA2B, ZCCHC10, LYSET, RBM15B, FERRY3, KIF1B, ZNF75D, PSME4, DNAJB1, DHX32, FAM86DP, PCDHA9, GREB1, KLC1, MPHOSPH9, LRRFIP1,
TOR1A, AP5S1, RFWD3, LTN1, MLPH, WIPI1, MBD4, TAF1B, BRINP3, ZHX2, MSH2, BCL2, ALMS1, INTS9, DGCR2, LPAR2, ARAP2, ICE2, BRIP1, TASOR, CRYBG1, IQCE, SLC16A6, MOCS3, TCAF1,
GPATCH2, CLASP1, NAA38, CASP7, PIAS4, RPP38, THNSL1, CDT1, MIR1257, CBLB, EXPH5, ASXL2, ZNF764, PUS7L, BRCA1, TTPAL, ORC5, AVL9, NUP98, MECOM, MTRF1, CRLF3, REEP1, HSPA2, APBB2,
GOLGA8A, ASXL1, CEP76, GEMIN6, TMPO, GLS, SUOX, ZNF318, ATP2B4, PRR3, SLC6A14, FBXO28, FAM86FP, ZC3H3, DIO2, KLHL27, KDM4B, ZKSCAN4, BTAF1, OVCA2, TNS3, SACS, PDS5A, HEXIM1, CD58,
PPAN, BICRAL, FOXD1, ATP6V0A2, FAM86B2, KIAA0586, THEM6, PDE3B, CLASP2, MAMLD1, CTDSP1, BCL6, UMPS, ZBTB14, MTHFSD, FUT9, ACAP2, KPNA1, RGS17, HINFP, SMCHD1, TRMT13, EXOG, PCGF3, PPFIA1,
TRIM33, PBRM1, EEF2KMT, MSH6, TIAM1, PTCD1, ABCA11P, TJAP1, TRMU, INTS5, GTF2H1, MLYCD, NACC2, MINDY2, NOL3, JOSD1, ELOVL4, DENND4B, REXO4, TIMM8A, ZFYVE26, MORC2, STARD13, AGFG1, ZBTB3,
HDAC4, ZIC1, GTSE1, ARMCX1, CHST12, VAV3, RPS6KC1, TUG1, DMXL1, FAM114A1, POLG2, PCDHA5, TBC1D31, MAP7D3, KIF20B, SLC33A1, TGIF2, PRP4K, ZNF189, E2F5, TAF5, APEX2, NDC80, LCMT2, ATXN1,
SEC16A, MALT1, BRD1, EYA2, DNAJC12, TRAM2, SVIL, GPATCH1, RMND5B, ITPRID2, BARD1, PCYOX1L, NEDD4, NUP214, GTPBP2, TYW2, GABPB1-IT1, SPC25, C8orf44-SGK3, MCMBP, CHORDC1, TRIO, RBM48, MAP3K5, KEAP1,
DUSP3, HBP1, RRM2, ERVMER34-1, MED13, PTPN3, ATR, ANKRD46, CCND1, TRAPPC10, GTF2IRD1, PCDHA12, SAP130, CCNE1, BUB1B, F8A3, MAU2, EP300, TSEN2, RAB40B, CHKA, MPPED2, PCDHA3, WWP2, NAMPT,
SYNJ2, TUT7, WDR59, PHTF2, CHAF1A, ZNF672, CD55, ITPKB, BPTF, MACF1, ZNF544, USP6, ZNF623, ANKLE2, ARHGAP8, RANBP2, MET, DDX31, TBL2, TUBD1, PRKCZ, ZCCHC14, SAXO6, PIK3C3, KNTC1,
BOLA1, PRR15L, ZCCHC2, BAZ1A, TASP1, ANKRD26, FOXN3, METTL1, CHST15, PEX14, SHANK2, CREB1, UBR2, NPIPB4, ADSS2, HPS6, CENPI, NPIPA7, SRGAP2D, ZMYND8, CASP8AP2, POLR3C, PATZ1, MYO10, F8A1,
TRIM2, DET1, SFSWAP, MRPS12, PCDHA4, CREM, JAG2, QRICH1, UTP20, LHX2, SRBD1, EXOSC4, CSTF2T, JMJD6, PCDHAC1, SRGAP2, C2orf42, CHMP6, STXBP3, NEK1, DNAJC22, SFMBT1, ZNF174, ESPL1, RNF14,
CHD9, CPT1A, PDPK1, FRYL, DSN1, TRIP4, PPP2R1B, ZSCAN5A, MRM2, SPART, CENPA, CCNE2, POLR3E, CEP68, WDHD1, CPT2, RXRA, RTF1, FZD1, SNAPC3, OSBPL2, RFC1, BICD1, KLHL22, ASF1B,
SLC25A12, KLHL20, ZC3H4, TRMT1L, TACC2, CDC7, RMI1, PEX11A, TLCD3A, RUBCN, ZMYM4, RAD54B, PCDHAC2, CDC50B, TMEM127, ZFYVE16, BANP, CXCL12, TMEM70, ATAD2B, DDX28, THAP7, PRIM1, CTBP2, NLK,
ETNK1, KMT5B, MAEA, SETX, JRKL, OVOL2, MIOS, TERF2, CYBC1, PCDHA13, TPTE, DEPTOR, ZBED8, RTL10, NPAT, ITSN2, TOPBP1, EDRF1, USP21, PMS1, PPP2R3A, DNAAF2, ASF1A, TRAF3, MCM10,
KAZN, KLHL23, LPIN1, LOC100506403, MIS12, HSPA1B, CHD1, SOS2, VANGL1, NBEA, MMACHC, MELK, ASPM, ANKRD10, PPAN-P2RY11, IRGQ, APPBP2, VPS54, MECP2, VEZF1, DSE, GRHL2, UBE2B, TBL1X, MRPS18A,
ZNF165, PTER, TNFAIP1, HSPBAP1, NPIPA5, NKIRAS2, E2F8, SRSF10, MOGS, PAQR4, ZNF451, PPP1R10, TBC1D30, AGAP1, ZMIZ1, MPDZ, RBM34, DNAJA1, GPHN, PASK, CAAP1, SGF29, TBX2, SLC26A2, KNOP1,
CCNF, RNF41, NPIPA2, CDKN2AIP, SH3BP4, TTF2, FAF2, MED7, RWDD3, SRSF3, ZBED5, MARCHF3, GGPS1, EXOSC2, VRK3, CLEC16A, FTSJ3, SYNRG, RBM23, STXBP1, ADARB1, BFAR, ABCG1, PHLDA1, FGFR3,
PBX3, PIK3R1, DOLK, CENPB, SMUG1, LRP8, NEDD9, SLC35E2B, NMT1, TRIP11, GOSR2, ST3GAL1, MID1, TDRD7, KIAA0513, IQSEC1, SGK3, GON4L, CYTH2, SLC2A10, EHBP1, RAB11FIP3, EGR3, ZNF200, MKS1,
RAB3GAP2, ZNF518A, WBP4, ZNF576, PKD2, SYNCRIP, PHOSPHO2-KLHL23, NFATC1, FLAD1, MLLT3, MRPS31, CUX1, EFNA4, LIN37, DNAJB12, KANK2, TAF4, TACC1, SETDB1, MRGBP, PLCB4, PUS1, LINC00339, SLC12A7, KDM4C,
RESF1, TROAP, METTL4, AP5M1, ZNF512B, NPIPB5, SMC3, IRS1, SLC24A1, MUS81, KHNYN, FANCF, CDC6, FANCA, GTF3C2, SLC29A3, ACTMAP, POLA2, RAD51D, ADCY9, NFX1, TMEM223, VDR, C12orf43, HTRA2,
C2CD3, MKI67, CLIP1, MAVS, PCDHA10, BCL2L13, NPIPB11, FANCL, MEAK7, SEC23IP, CSNK1D, TSPYL5, LACTB2, EXOSC9, ESRP2, U2SURP, RB1CC1, ANKRD36B, OFD1, WDR7, GCC2, FAM86C1P, CIAO3, FOXK2, GSE1,
INTS6, USP24, PCDHA8, LOC101060521, ZNF638, ZNF638-IT1, MRTFB, NCOA6, HPS4, RPS6KA5, PLCB1, UBL4A, WAPL, GPN2, EDEM3, GOLGA1, METTL18, POLI, STK10, TRAPPC14, PLEKHA5, PGS1, KIF16B, ZNF324, NPIPA8, NINL,
TRAPPC12, ENOX2, SON, RFX5, USP32P2, STAG1, WDR70, SMG9, ZNF629, PREB, LOC613037, OSBPL11, RAD9A, MEIS2, NOL9, MBP, ELF4, CDKN2C, ZNF280D, FZD3, SSH1, PPP1R3D, NPIPA3, SOS1, SLC5A3,
RXYLT1, MTUS1, KCNS3, ANKRD6, MEPCE, WWC3, KRIT1, PPIP5K2, TMEM186, WDR5B, GLCE, SETD1B, TBCCD1, DNA2, GOLGA3, NME6, PRR5-ARHGAP8, PAGR1, BRWD1, MTCL1, NEMP1, DVL2, DNAJC6, HDHD3, ABCC5,
SPHK2, NPIPA1, RNF220, GLUD2, SLC19A1, TIA1, GOLGA5, ULK1, BLTP1, SEC24A, MYB, TULP3, CENPN, CBFA2T3, GNE, GINS1, EXO1, C17orf75, RHOT1, EPS15, PNRC2, IP6K1, WDR55, ZMYM3, FADD,
TSPYL4, AP4M1, RBBP6, SAP30, MEIS3P1, ZMYM1, STIL, UBR5, ZDHHC13, UBE2K, ZNF83, CUL4A, MOSPD1, AHI1, MCM3AP-AS1, PGRMC2, DNAJB9, BMP7, ATMIN, CENPQ, CEP83, FNBP4, NUDT4, METTL2B, PSMA2,
ZNF302, PRKACB, SLC35F6, ARID5B, BBS7, EPPK1, BCL2L2, ZSCAN16, SLF2, CEP104, CTNS, HAUS6, ZNF232, CREB3L2, GOLPH3, UQCC1, PDS5B, PAFAH1B1, UST, RABIF, SPOUT1, F8A2, ROCK2, UPF2, INSR,
PRRC2C, TULP4, HIVEP1, DPH1, GEMIN2, HSPA1A, ARHGEF10, HGH1, HMMR, KIN, PEX1, TAOK3, KIF11, TNFRSF1A, EP400, NELFA, NRP1, FKTN, NDE1, HYAL2, FA2H, MBD5, NFIB, SOBP, CREBZF,
METTL2A, ASAP2, AKAP9, TBC1D2B, ANGEL2, MAP3K9, NPIPB3, IMP3, INPP5A, ARID4B, RBL1, STOML1, FRAT2, MICALL1, DTL, RREB1, MIR943, PCM1, ARMCX5, SHQ1, PER2, C6orf120, CARD10, FZD5, EOGT,
PPP2R5C, ZXDC, MPHOSPH8, SIRT1, DTWD1, BAIAP2, AOPEP, RIOX1, CTDSP2, RHOBTB1, PEX13, RAPGEF2, SLC35E2A, ELK3, CRTC3, KIZ, MCM9, DHX57, PMS2, MARCHF6, VPS13B, GTF2H2, ZC3H14, PCDHA1, DIP2C,
PCDHA2, TAF9, KIF3C, CERK, RAB3GAP1, POLQ, HECTD4, PPWD1, MDC1, DLGAP5

Up in MCF7 cells (204):
PPFIBP1, PCBP2, ACACA, SRCAP, ZNF440, ZNF263, DUSP4, DR1, ATP2C1, H3C6, HNRNPL, TXNIP, USPL1, RIPK4, NECTIN1, PMS2P4, TSLIG2, WWP2, NUP160, ZC3H13, H3C4, GPRASP1, SAT1, GIT2, CCNT1,
ZNF430, CLK1, IP6K2, PAXBP1, SIX3, SLC7A1, CCNG2, KLHL20, PVT1, ZFX, ID3, OSER1, LMTK2, GDF15, SFPQ, CCNT2, SLK, SLC6A6, BHLHE40, FOSL1, ENC1, SLC39A9, HNRNPA3, GPR87, CTC-338M12.4,
H2BC7, TSC22D2, TMEM183A, ZFY, TMEM183BP, SLC35F5, NACA, CELF1, SOX4, NEDD9, N4BP2L2, FUBP1, H3C8, ZNF26, ZBTB17, GADD45A, TES, ZBTB43, H2AC6, H2BC8, LRCH1, API5, KLF6, DDIT4, VEGFA,
SNAPC3, PRKAA1, SUN1, CYP1B1, H3C10, H3C3, GPR107, RFX7, NFYA, IFNGR1, RBM15, FEM1B, DCAF7, H2BC17, TNFRSF10B, TARDBP, NFIB, METTL16, ASB7, ZNF750, SMURF1, SESN1, LIF, H2BC21, CLK3,
ATF3, MDM2, PNISR, ABL2, FOSL2, STX6, MIR22, CLDN1, CDYL, CDKN1A, ABO, RAB22A, SLC30A1, H3C11, ARPP19, GLE1, FEM1C, PMAIP1, VCPIP1, CYP1A1, SLC7A11, BAG4, RC3H2, SNHG20, PTPN14,
PRKAB2, DICER1, CCDC88C, H2BC6, EGR1, H3C7, DIS3, SENP6, PRB1, SERPINB5, ZNF580, MIR22HG, SOCS5, PLEKHF2, TCF25, EDRF1, RRP1B, ZNF654, H3C2, SUSD6, PDS5A, GABBR2, PARD6B, RHOBTB3, GOLGA4,
ZMAT3, H3C1, PTGER3, CD59, HSF2, MSANTD2, KLF9, H2BC10, DIDO1, USP15, NUP58, GASK1B, JUN, MYO1B, EED, ATP5F1C, STX16, SCAF8, SF1, CTTN, KLF3, BCL2L11, PPP2R5C, FBXW7, FASTKD5,
CNOT4, ZFR, TLE3, RC3H1, ZNF12, PPP4R3A, PRP4K, MIR1204, NCALD, ZC3HAV1, TRA2A, FAM120C, PABPN1, ZNF337, ZMYM5, LINC00921, EPHA2, ZGPAT, LINS1, PGAP1, H3C12, KPNA4, SMIM7, GTF3C2, GPATCH2L,
SCARNA16, FAS, H2BC4, GTF3C4

Down in PC3 cells (85):
RXYLT1, MDC1, AP2B1, TCAF1, DENND4B, CCNE2, LACTB2, DNAJC22, PPP3CB, DSN1, HK2, DHTKD1, TMEM185B, TUBGCP3, TASOR, HDAC4, CYREN, UQCC1, FAM86DP, CDCA3, INTS6, TENM4, ANKRA2, PSRC1, KNTC1,
CSTF3, FAM86FP, KHNYN, TERF2, GTF2H4, CENPI, KLHL22, THADA, HOXB13, PCYOX1L, AURKB, BRIP1, PAGR1, NRP1, DMXL1, ALG13, TECPR2, NEK1, RIOX1, KRCC1, PREB, CEP104, LINC00339, NOL3, PCNX2,
E2F8, SUOX, HNRNPDL, FAM86B1, POLA2, JMJD4, MCM3AP-AS1, BRCA1, MGAT2, ERBB3, PYCR3, ZSCAN16, RBM15B, TRAPPC12, SLC2A10, NEMP1, ACD, CASP8AP2, CEP68, MCM10, FAM86B2, PPP1R10, MAVS, GINS1, EEF2KMT,
CENPB, METTL1, OGDH, GTPBP2, FAM86C1P, PRIM1, APEX2, IL10RB, ASF1B, DOLK

Up in PC3 cells (52):
RC3H2, FBN2, ZFR, PHTF2, SLC35F5, FZR1, KLHL20, CTH, HNRNPD, ABL2, DDIT4, SMAD5, SF1, PRKAA1, LOC100506403, SON, RHOBTB3, PTGS2, GTF3C2, ASPH, ADAMTS1, ZMYM2, RUNX1, SUN1, ATP13A3,
ST3GAL6, CCDC93, ADGRF1, PDP1, RBM12, GPR107, LINC00273, SENP6, SLC11A2, CCDC88C, SLC30A1, GIT2, NUP160, CTTN, ELK4, MAP3K9, ELF1, RBM14, RRP1B, CYP1B1, STK4, CXCL6, DIDO1, DSC2, SETDB1,
SLC6A6, TGM2
